Organism: Homo sapiens
Source: Harmonizome dataset Tahoe Therapeutics Tahoe 100M Perturbation Atlas
Set type: drug perturbation
Association: gene-drug perturbation associations by differential expression of gene following drug perturbation
Measurement: gene expression by RNA-seq

Increased expression (100):
VIM AREG RPL4 HSP90AB1 NPM1 RPS2 ERRFI1 EIF1 RPL23 KIF5B PRRC2C BIRC3 RPS12 SET EGLN1 ERBB4 CALM2 YBX3 MYL12B RPL26 SLC2A3 RPL12 ATP11A RBM39 OGA
HMGB2 EEF2 TOP2A RACK1 RPS3 EDN1 SEC62 CBX3 HNRNPA2B1 DCBLD2 RPL5 TAF1D PCDH7 NAP1L1 SPTBN1 EIF3A RAD21 TFPI EXOC6B KDM3A ANKRD12 HSP90AA1 PSMD2 USP53 SQSTM1
YBX1 RB1CC1 SKP1 DST MYL12A NACA HLA-A NEK7 HNRNPA1 RPL18 RPS27A CEP95 RPS19 RPL37A TXNRD1 TEAD1 SERINC1 CLDN1 GOLGA4 KTN1 ANKIB1 UAP1 CNRIP1 ZNF217 TPI1
ASCC3 CHD1 IWS1 GASK1B PDK4 ARL6IP1 EFNA5 THOC1 HADHA PRPF40A PRP4K YTHDC1 OXR1 CTNNA1 AKAP9 RPS18 SON RPS15A PHF3 RPS4X SRSF11 CCDC47 MTAP HMGN2 RPL14

Decreased expression (100):
GAPDH SEMA3A MMP12 SCD ERO1A HMGA2 EGR1 POTEF NHSL1 P4HB NLGN1 SERPINB2 PITPNC1 RAB7A HSPA9 ANKRD17 PDIA3 JMJD1C ACTG1 TPM4 TUBA1B USP34 YAP1 SMURF2 PHLDA1
PDIA6 SLC7A11 CANX ANKRD28 KCMF1 LRPPRC HSPB1 TBL1XR1 TMSB10 HMGA1 ERBIN MAP1LC3B P4HA1 TRA2B LDHB RAB1A NAV3 HMGCS1 CCNL1 STARD4 HSPA5 ITGBL1 ATP9A MGAT4C LDHA
ALDH1A1 SNCA SEMA3C PIK3C2A RPS23 LRRTM4 ZSWIM6 TPT1 MSRB3 ATP5F1B FNDC3B VDAC1 UBC PCBP2 POLR2A IGF2BP2 GNB1 BCHE RHOA CALR XPOT CUX1 KCNQ5 LOC102724023 ADIPOR2
SRGAP1 PFN1 TGM2 MYADM SPATS2 SRSF3 ZNF638 CTNND1 CMIP FADS2 SETD5 DPYD GCG S100A10 KDM2A HSP90B1 USP14 KSR2 WAC AKAP12 ARIH1 RTN4 MACF1 SETX PPDPF

Set: Dorzolamide (hydrochloride)_A-427
Dorzolamide (hydrochloride) perturbation in A-427 cell line (Tahoe Therapeutics)
